Set: 3hr acetaminophen
Species: Rattus norvegicus
Database: Enrichr library TG GATES 2020
Set type: genes differentially expressed in rat or human cells and tissues after a compound
Resource: https://toxico.nibiohn.go.jp/english/

Genes (231):
Aebp2, Afap1l1, Ankrd27, Anks4b, Anxa7, Apol9a, Por, Arhgap24, Atp1b1, B4galt5, Bcl2l11, Bmf, Brd10, Brd4, C11h21orf91, Card10, Casp8, Ccn2, Ccnl2, Cdc37l1, Cdkn1a, Cebpb, Cgn, Cirbp, Cldn25,
Clk1, Clk4, Clock, Cnksr3, Coq10b, Cotl1, Crb3, Crebl2, Crebrf, Crem, Crybg2, Ctdspl, Cxcl1, Cyfip2, Cyp26b1, Cyp7a1, Dcaf13, Ddx60, Dipk2a, Dph5, Dstyk, Dtx3l, Dusp6, Edem1, Ednra,
Efna1, Eif2ak2, Etfbkmt, Etv6, Fahd1, Fam222a, Fam89a, Fastkd5, Fgf1, Fkbp5, Flcn, Fmo5, Foxa2, Gadd45b, Gimap4, Gls, Got1, Gpr146, Gpr37, Gpsm2, Gskip, Gucy1b1, Gucy1b2, Hdhd3, Helz2,
Hnrnpa2b1, Hnrnpu, Hspa1a, Hycc2, Icam1, Id2, Ifi44l, Ifrd1, Igfbp1, Igfbp2, Igtp, Il6r, Inhba, Inpp5f, Insig1, Irf1, Irf6, Irf7, Irf9, IRGM1, Irgm2, Kat6b, Kcnj8, Klf11, Klf15,
Klf16, Klf9, Ldhd, Lgalsl, Lims2, Lmnb1, LOC100910973, LOC100912031, LOC100912093, LOC100912151, LOC102554026, Lpar6, Lpin1, Luc7l3, Ly6e, Lyst, Mab21l3, Mafb, Me1, Mfsd2a, Mid1ip1, Mon2, Mpeg1, Mphosph8, Ms4a6a,
Mt2, Mtss1, Mx1, Mx2, Myorg, Nat8f4, Net1, Nfe2l2, Nmi, Nr1h4, Nt5e, Oaf, Onecut2, Osgin1, Pabpn1, Pacsin3, Palmd, Pard3, Parp9, Pgpep1, Pilra, Pim3, Pkdcc, Pla2g4a, Pnisr,
Poglut3, Pold3, Polg2, Pomk, Popdc2, Ppargc1b, Pptc7, Ptpdc1, Ptpn3, Pxmp4, Rab11a, Raph1, Rassf3, Rb1, RBM12B1, Rbm39, Rbm5, Rell1, Retreg1, Ripk4, Rnf144b, Rprm, Rreb1, Rsrp1, Rtn4rl2,
Rtp3, S1pr1, Scaf11, Scrn3, Sdc4, Sesn1, Sipa1l2, Slc15a3, Slc16a10, Slc25a15, Slc25a29, Slc25a32, Slc25a33, Slc34a2, Slc38a2, Slc43a1, Slfn5, Sltm, Smad1, Sorl1, Spring1, Spsb1, Srxn1, Ssx2ip, St3gal1,
Stambpl1, Stard13, Svil, Tcf7l2, Tent5a, Tent5c, Tfrc, Thoc5, Tjp2, Tnfaip2, Tnfrsf1b, Tns3, Tp53inp1, Tprn, Traf6, Tsc22d2, Tsc22d3, Tuba4a, Tubb2a, Usp18, Usp2, Wipf1, Xiap, Zbtb4, Zc3h6,
Zeb2, Zfp189, Zfp354a, Zfp444, Zfp451, Zfp958l1
